levodopa-1472
Homo sapiens, Harmonizome dataset CMAP Signatures of Differentially Expressed Genes for Small Molecules

Set type: small molecule perturbation
Association: gene-small molecule associations by differential expression of gene following small molecule perturbation
Measurement: gene expression by microarray

Increased expression (100):
ADCY7, AKAP8L, ALDH4A1, APC, AQP1, ATG13, BMP15, BMP5, CACNB1, CAMK2G, CAPN15, CBLB, CD58, CD8A, CDC42BPA, CDK5R1, CHAC1, CLCF1, CLMN, CTDSPL, CTNS, CUL7, CUZD1, CYP4F11, DFFB,
DNAJB12, EHMT1, EMID1, ESR1, FADS3, FAM184A, FBXO11, FEZ2, FNBP1, FOXG1, GPR137, GREB1, HDAC5, HLCS, HOXC10, HS3ST3A1, IDS, IGL, INKA2, INPP5B, IQCE, IRS2, JMJD4, KDM4C, KLK1,
MAGOH2P, MAP3K8, MAP4K2, MAPK11, MED6, MID1, MMP11, MRTFA, MTMR1, NCAN, NR4A1, NRSN2, OR2F1, OTUD4, OVOL2, PARG, PDCD4, PEX16, PGAP3, PITX1, PMS2P3, POFUT1, PPP2R5B, PPP4R3A, RETREG1,
RPS28, RUNX1, SAFB, SIN3B, SIRT5, SLC6A6, SOX15, SRRT, SRSF7, SYNE3, TCAF1, TENT5C, TGM2, THBS3, TLE1, TMEM242, TRBC1, TRIM2, VN1R1, VPS33A, WHRN, XKR8, YY2, ZNF318, ZNF362

Decreased expression (96):
AARSD1 ACADS AMPD2 ANKRD36 ARMC6 ATAD5 B4GALNT1 BAK1 BRAF C19orf73 CALCOCO1 CCDC15 CCDC9 CCT6B CDKL3 CEP97 CIDEC CLCN2 CNKSR1 CTAGE9 DDX6 DEF6 DGAT1 DUSP2 DZANK1
ECHDC2 EHHADH EPB41L5 EPHA2 ERN1 FA2H FAAP24 FGD1 FRS2 GABPA GABRB2 GAMT GLS2 GNA13 GNG7 H2AC13 H2BC7 HDAC4 HSPA2 HTR1E IL22 IRF1 IRF6 ITGA2 JUNB
KCNN4 KREMEN2 LIN7A LOC390998 LY6D MANBA MBOAT2 MCC MEFV MT1H MUM1 NKX3-2 OSGEPL1 PDP1 PELI1 PIK3R2 PRICKLE3 PRR14L PSTPIP2 PTPRE R3HCC1L RAB3IL1 RIN2 RNF126P1 RNF43
RSPH14 SCAMP5 SLC12A6 SLC22A14 SLC25A21 SLC2A6 SLC35C1 SLC7A9 SP1 SPSB1 TAF13 TGFBRAP1 TIMP2 USP36 XAB2 ZMYM3 ZNF219 ZNF254 ZNF350 ZNF770 ZNF816
